Gene list: LJP005 MDAMB231 3H-NVP-BEZ235-1.11
Species: Homo sapiens
Database: Enrichr library LINCS L1000 Chem Pert
Set type: genes differentially expressed after treatment with a drug or compound
Resource: https://clue.io/

Up-regulated or higher (53):
AKR1C3, ARL4C, ATF3, ATF4, BHLHE40, BTG2, CCK, CCNG2, CDKN1C, CGA, CHIC2, CX3CR1, DDIT3, EFNA1, ETS1, FBLN2, FXYD2, FXYD3, GADD45A, GADD45B, GAS6, GPX1, H1-0, HBP1, HERPUD1,
KLF10, KLF6, MET, MFAP2, MMP11, MYC, NEDD4L, NOTCH1, NR1D2, PLAU, PMAIP1, PPP1R15A, RALGDS, RND3, S100A2, S100P, SCGB2A1, SERPINB5, SFN, SIK1, SPINT2, STX1A, TM4SF1, TOB1, UGCG,
VGLL4, ZFP36L1, ZNF91

Down-regulated or lower (57):
- PLAC8 (placenta associated 8)
- NTRK2 (neurotrophic receptor tyrosine kinase 2)
- ACTA2 (actin alpha 2, smooth muscle)
- IL2RG (interleukin 2 receptor subunit gamma)
- GSDME (gasdermin E)
- RHOBTB3 (Rho related BTB domain containing 3)
- S100A8 (S100 calcium binding protein A8)
- MAGEA3 (MAGE family member A3)
- CEACAM7 (CEA cell adhesion molecule 7)
- GLUL (glutamate-ammonia ligase)
- LAPTM4B (lysosomal protein transmembrane 4 beta)
- POSTN (periostin)
- PRKCB (protein kinase C beta)
- EED (embryonic ectoderm development)
- TIMP1 (TIMP metallopeptidase inhibitor 1)
- TFF1 (trefoil factor 1)
- TMSB15A (thymosin beta 15A)
- TSPYL5 (TSPY like 5)
- HOPX (HOP homeobox)
- RARRES1 (retinoic acid receptor responder 1)
- SLC39A8 (solute carrier family 39 member 8)
- TAGLN (transgelin)
- SLC5A6 (solute carrier family 5 member 6)
- GSTM3 (glutathione S-transferase mu 3)
- AQP3 (aquaporin 3 (Gill blood group))
- NELL2 (neural EGFL like 2)
- CXCL13 (C-X-C motif chemokine ligand 13)
- DPYSL3 (dihydropyrimidinase like 3)
- GREB1 (growth regulating estrogen receptor binding 1)
- FDX1 (ferredoxin 1)
- COL3A1 (collagen type III alpha 1 chain)
- COL1A1 (collagen type I alpha 1 chain)
- GALNT12 (polypeptide N-acetylgalactosaminyltransferase 12)
- MUC1 (mucin 1, cell surface associated)
- GNA15 (G protein subunit alpha 15)
- GALNT7 (polypeptide N-acetylgalactosaminyltransferase 7)
- HOXC6 (homeobox C6)
- DCN (decorin)
- CPE (carboxypeptidase E)
- GREM1 (gremlin 1, DAN family BMP antagonist)
- PAN2 (poly(A) specific ribonuclease subunit PAN2)
- CDC25A (cell division cycle 25A)
- ADO (2-aminoethanethiol dioxygenase)
- ITM2A (integral membrane protein 2A)
- SLC1A1 (solute carrier family 1 member 1)
- COL1A2 (collagen type I alpha 2 chain)
- SYT1 (synaptotagmin 1)
- IGFBP2 (insulin like growth factor binding protein 2)
- MAGEA6 (MAGE family member A6)
- MATN2 (matrilin 2)
- SLC4A4 (solute carrier family 4 member 4)
- LYZ (lysozyme)
- AKAP12 (A-kinase anchoring protein 12)
- RRS1 (regulator of ribosome synthesis 1)
- PLOD2 (procollagen-lysine,2-oxoglutarate 5-dioxygenase 2)
- HSD17B6 (hydroxysteroid 17-beta dehydrogenase 6)
- TFRC (transferrin receptor)
